Set: Zidovudine-14800 uM in DMSO-Rat-Primary rat hepatocytes-0.67d
Species: Rattus norvegicus
Database: Enrichr library DrugMatrix
Set type: genes differentially expressed in rat or human cells and tissues after a compound
Resource: https://ntp.niehs.nih.gov/drugmatrix/

Up-regulated or higher (293):
A2m, Acd, Ace, Acta2, Acy1, Adh1c, Agt, Ahcy, Amfr, Ammecr1l, Ap2m1, Apoa5, Arl2bp, Arl8b, Asns, Tat, Atf3, Atp1b1, Atp5mc2, Atp6ap2, Atp6v0b, Atp6v1a, Atp6v1c1, Atp6v1f, B3GNT1,
Babam2, Brd2, Bri3, Brk1, Btbd10, Btg2, C13h1orf115, C18h18orf32, C1qbp, Cad, Calm2, Canx, Card19, Casp4, Casp7, Ccdc47, Ccng1, Cd63, Cdc42, Cdkn1a, Chac1, Chchd4, Cisd1, Clp1, Clta,
Cltc, Cnih4, Cnot9, Commd6, Cox5a, Cox7b, Creld2, Crem, Ctbp1, Ctsl, Cycs, Dazap1, Dclre1a, Degs1, Dennd5a, Dnajb9, Dnajc3, Dnase2b, Dot1l, Dpm2, Dsp, Eef1b2, Egln1, Eif2s2, Eif4ebp1,
Eif5, Emc10, Emc6, Enc1, Etf1, Etnk1, Fam89b, Fem1b, Fetub, Fkbp1a, Fnbp4, Gadd45a, Gars1, Gatad1, Gfer, Glmp, Glod5, Golga4, Gpbp1, Gpnmb, Grn, Gtpbp2, Hbs1l, Herpud1, HIAT1,
Hmga2, Hnrnpm, Hspa5, Hspb8, Id2, Ifrd1, Impact, Ints13, Ipo7, Isg20l1, Itih4, Jpt2, Jtb, Kdelr2, Khdc4, Klf4, Kmt5a, Lamp1, Lamtor1, Ldha, Lgals3, Litaf, LOC100912041, Lsm14a, Lsm5,
Maml3, Manba, Manf, Map2k1, Mapk6, Mat1a, Mdh2, Mesd, Mier1, Minpp1, Mknk1, Mogs, Msl1, Msl2, Msmo1, Mthfd2, Mtor, Mvd, Ndel1, Nedd8, Nlgn2, Nomo1, Npc2, Npm1, Nr0b2,
Nudt4, Nupr1, Nxt1, Odc1, Optn, Orm1, Oser1, P2ry2, Pacc1, Park7, Pcbp1, Pck1, Pcna, Pdgfa, Pdia3, Pdia4, Pdia5, Pdrg1, Pelo, Pgam1, Pip4k2c, Pitpnb, Pitrm1, Plat, Plpp5,
Pmvk, Pnpla2, Pnrc2, Pole4, Polr2g, Popdc2, Ppif, Ppm1a, Ppp3r1, Prr14, Psat1, Ptpn11, Pts, Pttg1ip, Rab21, Rab5if, Rack1, Ran, Rbbp6, Rbm8a, Rcl1, RGD1563521, RGD1565157, Rheb, Rmi1,
Rnasek, Rnf2, Rpl10, Rpl12, Rpl13a, Rpl29, Rpl32, Rpl35a, Rpl39, Rps10, Rps15, Rps17, Rps19, Rps20, Rps3a, Rps5, Rps6, Rps7-ps20, Rps8, Rras2, Rybp, Sars1, Sc5d, Sdcbp, Sec23b,
Secisbp2l, Serp1, Slc16a6, Slc25a3, Slc25a30, Slc38a2, Slc3a2, Slc7a1, Smad4, Smad5, Smim14, Smim7, Son, Spcs3, Spns1, Sptlc1, Srm, Srsf5, Srxn1, Ssna1, Ssr1, Stbd1, Stk10, Stt3b, Sypl1,
Syvn1, Tap1, Tbca, Tecpr1, Tfrc, Tgm2, Timm10, Tln1, Tmed10, Tmed2, Tmed4, Tmed9, Tmem147, Tmem167b, Tmem256, Tmem38b, Tnf, Tnfrsf12a, Tollip, Tpm4, Tpt1, Trir, Tsc22d2, Txndc12, Ube2b,
Ube2j1, Ube2j2, Ubl3, Ubqln1, Uqcrh, Usp33, Vdac2, Vegfa, Vps36, Wars1, Wbp1l, Xpo1, Yars1, Ybx1, Ybx3, Zfc3h1, Zfp36l1, Zfp36l2

Down-regulated or lower (307):
Abcb11, Abcb6, Abhd2, Acaa2, Acadl, Adi1, Adss2, Auh, Agrn, Ak3, Akr1a1, Akr7a3, Alad, Alb, Alcam, Aldh3a2, Anp32a, Anxa5, Apcs, Apoa1, Apoc1, Apoe, Arf4, Arhgap8, Arl6,
Arl6ip5, Asgr1, Azgp1, Bnip3l, Bsg, Btf3, Bzw1, C1h11orf58, C2, C9, Ca3, Cav1, Cavin3, Ccdc12, Ccl2, Ccn2, Cd1d1, Cd276, Cdc50a, Cdh1, Cdh17, Cdipt, Cdv3l1, Cfi, Churc1,
Cidea, Cideb, Cldn3, Clu, Cnp, Comt, Cope, Copz1, Cp, Cpb2, Cpne3, Cr1l, Creg1, Cryab, Csrp1, Cxcl11, Cxcl16, Cxcl9, Cyb5a, Cyp1a2, Cyp26b1, Cyp2c22, Cyp2c6, Cyp2f4, Cyp3a18,
Dars1, Ddx42, Decr1, Depp1, Dhrs1, Dio3, Dnpep, Dpp4, Dstn, Dus1l, Dync1i2, Ebpl, Eci3, Epcam, Ephx1, Esd, Ethe1, F10, F5, Fabp1, Fabp7, Fcf1, Fcgrt, Fhl2, Flna,
G0s2, Gamt, Gbe1, Gc, Gclc, Gclm, Gda, Glul, Glyatl2, Gnb1, Gpx2, Gsta2, Gstm1, Gsta3, Gstp1, Gstt3, Gypc, Haao, Havcr1, Hcfc1r1, Hmgn1, Hmgn3, Hmox1, Hnrnpa1, Hnrnpk, Hp,
Hrg, Hsd17b6, HSD3B, Hspe1, Iftap, Ilk, Immt, Irf7, Itm2c, Kank1, Klc1, Pnp, Lage3, Lcat, Lcn2, Ldhal1, Lhpp, LOC100125365, LOC100910973, LOC120101643, LOC685548, Lsr, Ltap1, Lurap1l, Lyplal1,
Mal2, Mfge8, Mgmt, Mgst1, Mif, Mrfap1, Mrpl18, Mrpl32, Mrpl43, Mrps12, Mrps5, Mrps7, Msrb1, Mterf4, Mtmr11, Myadm, Ndufb11, Nedd4, Nfe2l2, Ninj1, Nipsnap1, Nipsnap3a, Nme3, Nsdhl, Nsun2,
Osbpl9, Ostf1, Palm2akap2, Papolb, Pdlim1, Pdlim5, Pecr, Pgk1, Pgrmc1, Pigr, Pkp2, Plbd2, Plcg1, Plk2, Pmpca, Pon1, Ppa1, Ppfibp1, Ppp2cb, Proc, Prps1, Prr13, Psma1, Psma4, Psma6,
Psmb10, Psmb3, Psmb9, Psmc2, Psmd4, Psme1, Psme2, Ptgr1, Ptrh2, Rab11a, Rab17, Rarres2, Rbbp7, Rbp1, Reep6, RGD1564906, Rhoc, Rnase4, Rnf128, Rnls, Rnpep, Rpl10a, Rps11, Rpsa, Rras,
S100a10, S100a16, Sdf4, Sdhb, Sec11a, Selenbp1, Selenof, Selenop, Selenow, Serpina10, Serpina3c, Serpina3n, Serpinb9, Sf3b2, Sh3bgr, Shfl, Slc16a3, Slc22a1, Slc22a18, Slc39a4, Slc40a1, Slc48a1, Slc4a4, Sod1, Sod2,
Sorbs1, Sorbs2, Sox4, Spp2, Sptbn1, Srsf11, St3gal6, Stap2, Stmp1, Stradb, Sult1a1, Tacr1, Tagln, Tagln2, Taldo1, Tbce, Tceal8, Tceal9, Tcp1, Tes, Tjp2, Tm4sf4, Tmem176a, Tmem205, Tmem223,
Tpd52l2, Trak2, Trap1, Trappc1, Tsc22d4, Tsen34, Tspan3, Tst, Ttn, Tubb4b, Txn1, Ube2l6, Ugdh, Ugp2, UGT1A6, Ugt2b15, Upb1, Urah, Urod, Usp18, Usp3, Usp5, Vdac3, Vmp1, Vps25,
Vtn, Wdr1, Wfdc2, Wsb2, Znrf1, Zwint
